Cell-essential genes in ONS-76
Homo sapiens, BioGRID ORCS

To identify gene hits at an FDR < 0.05, ORCS estimated FDRs for the CERES Avana dataset using customized gold-standard positive and negative sets of genes. The custom positive set included genes essential in at least 90% of cell lines in both the CERES Avana dataset (PMID:29083409) and the 10 lines included in Bertomeu et al. (PMID:29038160). The custom negative set included genes essential in zero cell lines from one of the two datasets and in <=10% of the other dataset.

Cells: ONS-76 (Medulloblastoma Cell Line)
Setup: Timecourse, 21 Days
Phenotype: cell proliferation
Library: Avana (CRISPRn, knockout, Cas9)
Format: Pool, negative selection
Genes scored: 17670
Analysis: CERES
Hit criterion: Score.2 (FDR) < 0.05
Study: Meyers RM (2017), PMID 29083409

Hits (1839):
RAN, RPL12, PSMB6, YRDC, BUB3, TBC1D3C, RPL4, RACK1, PSMD7, RPL23, PSMA3, KIF11, RPL37, POLR2I, SNRPD1, RRM2, RPL18, DHX37, FARSB, TXNL4A, POLR2L, RUVBL1, RSL24D1, SNRNP200, EEF2,
PSMA6, DPAGT1, PSMB3, NIP7, RFC3, RPS29, DTYMK, CDC123, WEE1, MYC, GINS2, SS18L2, HNRNPK, DNAJC9, LONP1, POLR2J, AIRIM, RPS11, WDR43, CLNS1A, RPL9, ATP6V0C, LUC7L3, RPS15A, FAU,
CDC45, PAFAH1B1, CDC16, RPS20, SBDS, SF3A1, PRPF8, RUVBL2, ANKLE2, DONSON, NEDD1, UTP4, RNGTT, POP5, SUPT5H, PPWD1, INTS11, SYS1, ZNHIT2, NELFB, SOD1, WDR82, VPS25, CDCA8, MED30,
LRR1, CCT4, ATP6V1B2, EIF2S1, PPP2R1A, SAE1, HAUS5, RPS6, TUBGCP2, CTCF, CHAF1B, PRPF31, RPL11, ATP6V1F, TBC1D3H, RRM1, SNAPC1, NCBP2, MAK16, RNPC3, POLR1C, POLR3K, POLR2A, TOP2A, RPP21,
CCND1, SARS1, MED11, CHMP6, SF3B4, CDK1, TRMT112, SRSF2, THAP1, POLR2B, WDR18, LSM2, XRCC6, NOL10, COPB1, DYNLRB1, PDCD2, PUF60, POLR2D, USP7, YARS2, XPO1, FBL, CIAO1, MASTL,
DDB1, SNRPD2, PSMD14, ESPL1, RPS24, YARS1, ELP5, ELOB, PRELID1, UTP15, RPL32, DDX49, CDC20, SRBD1, POLE2, CIAO3, VCP, DNAJC17, POLR3A, EIF4A1, RPL10A, SNRPA1, LTO1, WDR74, RPL8,
PSMD3, CDK7, ETF1, SF1, CPSF4, DDX56, POLR3H, RPA1, CDC5L, H3C15, YKT6, SPC24, RPL35, PRC1, POLD3, SNRNP25, CCT3, PSMG4, PELP1, SMU1, SNW1, CFAP298, POLR3B, KPNB1, PDCD11,
DBR1, KANSL3, AARS1, NUP93, CHEK1, PSMB5, TINF2, DDX41, RPS13, DHX33, SNRPB, MTREX, ZPR1, TRAPPC1, RPL36, NIFK, MMS22L, ATP6V1A, RPS16, GINS1, CWC22, EIF3A, CDC27, PSMA1, RPL5,
HAUS1, MRPL21, SF3B5, CRKL, CDAN1, HYOU1, BIRC5, RPL27, EIF3B, RPAIN, ZMAT2, DCTN5, COPB2, PSMA2, ANAPC11, RBM22, DDX55, TARS1, PHF5A, ELL, UTP3, NEDD8, PSMD6, RPL24, VHL,
OSGEP, PWP2, TSR1, ZBTB11, DUT, WDR75, RBM25, METTL16, DTL, NOP58, MIS18A, POLR2E, SNRPE, SNRPF, SF3A2, URB1, GPN1, NUDT21, RFC2, RPAP1, PSMB4, XAB2, RPS8, RPN1, DDX47,
SNU13, BMS1, TCP1, TOMM40, SNAPC5, TIMM10, RPP40, TBCB, PDRG1, SUPT6H, ATP2A2, COPA, NOP2, PFDN2, DYNC1H1, LYRM4, GUK1, ECT2, GEMIN5, KARS1, CDC23, SRSF7, PSMD4, ADSL, NDC80,
UBL5, RPS9, TAMM41, UBTF, BUD31, EXOSC8, AFG2B, SF3B1, WDR5, PCNA, CCNA2, TRAPPC4, RPS3, EXOSC4, UFM1, U2AF2, INTS9, SEC61A1, DHX8, NACA, PFDN1, VARS1, SSRP1, WDR77, MARS2,
PRPF19, CENPW, PMPCB, NCAPD3, YJU2, CHMP2A, CENATAC, RPL3, TIMELESS, COPS6, POLR1A, U2AF1, PRPF38B, HNRNPH1, HSPA5, MARS1, RPS19, CPSF1, DAD1, THOC7, PSMA5, HINFP, PLK1, ATP6V0B, NFS1,
RPL26, CACTIN, PGD, DHDDS, NOP56, RABGGTA, BORA, GTF2A2, NUF2, SMC2, NCAPG, RABGGTB, NOP9, UTP20, EIF5, MRTO4, QARS1, MCM5, SMARCB1, WBP11, IMP3, NXF1, KIF18A, ALG2, EIF3G,
ALG11, PCF11, ANAPC2, TMED7, RPS12, SAP30BP, ATP1A1, ARIH1, CWF19L2, PAK1IP1, TOMM22, SRP14, SEC13, LSM3, PCBP2, SFPQ, POLR2C, NPLOC4, DYNC1I2, CHERP, TUBB, TNPO3, ACTB, BUB1B, CDC7,
ELP6, CSNK2B, SAP18, CKAP5, BRF2, DHPS, RMP64, EIF3CL, PSMA7, RRS1, HEATR1, FCF1, FNTB, GTF2B, SF3B3, EIF3D, PSMC5, NUP43, RPA2, TONSL, PRMT5, SNAP23, EIF1AD, EXOSC2, PPA1,
HSPD1, GPN3, HNRNPC, NHLRC2, SRSF11, CDK9, RRP12, PPP1R2, AURKB, GNB1L, HDAC3, HSPA14, RCC1, ARMC7, RPL31, TUT1, CLTC, UBE2D3, SUPV3L1, DNM2, PPP4C, SYMPK, RPS14, CDT1, COPS5,
MAT2A, MMS19, ALDOA, INCENP, BYSL, RSL1D1, MDN1, CINP, HSPA9, TRIAP1, TAF1C, NOC4L, WDR55, RPL19, SRP54, NOP10, MTOR, PFDN6, EMC3, PCBP1, DDX51, BUD13, CDCA5, SMC4, ACTL6A,
PSMA4, ACTR1A, RPS25, MRPL57, CNOT3, SSU72, PAM16, PPP1R12A, GPN2, SPC25, SDE2, PRIM1, WDR1, NAA50, SRSF3, RPL7, UBE2N, CUL2, MVK, PPIL4, CRCP, MCM2, WNK1, KIF18B, NSMCE1,
HSPE1, RAD9A, VMA22, TBL3, RPS3A, TRRAP, NSMCE3, ELP3, POLE, ARL2, CDC40, SBNO1, NUS1, PRMT1, RPL14, GRWD1, ERH, UBE2M, PHB1, INTS1, ZBTB35, TPT1, GTPBP4, ACTR10, ISCU,
GAPDH, SEH1L, INTS3, FEN1, MTBP, ATP6V1G1, PI4KA, URM1, RAE1, EIF2B3, NOC3L, ISY1, PTPN23, MRPS23, SNRNP70, RPS28, ORC6, RPL7A, KIF23, TPX2, ALG1, GSPT1, USP36, TAF6, NMD3,
MED6, DPH3, DHX15, PSMD1, TRNT1, RPS17, HAPSTR1, SPOUT1, RTCB, PMPCA, DARS1, ANAPC4, KRR1, DDX27, PRPF6, PSMG2, TRAPPC3, DDX10, ARCN1, PHB2, SCAP, PSMD11, NARS1, XRN2, SENP6,
PGS1, SPCS3, GMPS, PSMB2, HARS1, BRD4, LETM1, ARHGEF7, GGTLC2, MED8, NUCLEOLIN, EIF3I, PSMD13, LSM4, CARS1, RPL27A, ACTR2, TUBA1C, LSM7, ATL2, ACTR6, ZNF830, PSMC3, DCTN6, RBM19,
UBE2L3, SNRNP27, KIN, SARNP, DDX23, EEF1A1, DOHH, MED17, EIF4E, CAPZB, ATP5F1D, NRDE2, MFAP1, RNPS1, GINS4, THOC3, FOXD4, UBR4, SMG1, COG3, MRGBP, DDX54, KAT8, PSMC6, RPL13,
NMT1, OIP5, HIRA, TRAPPC11, EXOSC6, SMG6, LSM6, MED22, NCAPH2, TXN, RPP30, CPSF2, SRP72, RPLP0, NAPA, VPS33A, RPS18, NAA15, EIF3E, CHORDC1, IARS1, PPP6C, CDIPT, BUD23, BRIX1,
IMP4, CEP43, CENPK, NCBP1, NOL9, NUP205, RPE, YPEL5, RBM17, NCAPG2, COPS8, PSMG1, H2BC11, NUP62, MPHOSPH10, NOP16, XRCC3, ZMAT5, PCID2, TERF2, C19orf53, PMF1, RPL15, PDAP1, ABCE1,
RPL18A, CCT2, AP2S1, SLC39A7, RPS27A, TICRR, UFD1, MCM4, NLE1, PRKRA, NUP214, WDR3, CDC42, BOP1, DMAP1, MED1, ILF3, POLD1, WDR12, GPS1, SNRNP40, AQR, PKM, CHCHD4, UTP18,
VPS41, SNUPN, TKT, COPS3, GNL2, RAD51, MED4, ELP1, MRPL39, PLK4, YEATS4, CSTF3, DDX42, NOB1, MICOS10, TPI1, SHQ1, CIAO2B, RPLP1, PSMG3, RPS15, KRI1, ST20-MTHFS, VPS18, TUBG1,
MED9, SUPT16H, CHMP5, USP5, COPZ1, PPIL1, EIF3H, PRPF38A, SNRPG, RPL23A, WDR7, RPLP2, TBCA, MCM7, MRPL43, YJU2B, GGPS1, NUP133, CLP1, TAF5, IK, TFRC, SF3B2, NSF, KDM8,
PES1, COPS4, CHAF1A, EIF4A3, EFTUD2, DDX11, NPAT, RACGAP1, HYPK, MRPL33, MOCS3, TFB2M, PAXBP1, RAD21, SART3, WDR46, GRPEL1, PTPA, RBBP6, CENPN, SRSF10, MTPAP, RPL17, TOP3A, GTF3A,
GINS3, POLR1B, GET3, UBA2, SCFD1, MAD2L2, POLR1F, ZNF492, RRN3, PRPF3, SMC3, INTS4, EIF2B2, PPP1CA, UBA5, SMNDC1, PTPMT1, FIP1L1, UBE2I, POLD2, EXOSC1, CCDC86, PPP1R7, SASS6, CHMP4B,
RPL6, MRPL49, RBM48, NOL12, CSE1L, DENR, NUTF2, EXOSC5, RUMY2, TTC27, VPS51, PABPN1, ATP5F1E, URI1, RNASEH2C, EARS2, EIF2B1, RPS5, ILF2, STRAP, KRTAP4-2, TIMM13, CHD4, RGPD6, DDX21,
AFG3L2, TUBGCP5, KANSL2, SNRNP35, SYF2, MIS18BP1, ERCC2, ANKRD20A2P, RARS2, ELAC2, ATP6V1E1, KTI12, RNMT, OR4F4, INTS5, PABPC1, UPF2, COPS2, TFIP11, PSTK, USPL1, EXOSC3, SNAPC2, WARS1, POLR1E,
ATF4, TMA16, RPA3, RBBP5, RPL38, PLA2G10, FAM86B1, HNRNPM, DR1, ROMO1, NRBP1, CPSF3, NAT10, RPP14, PPA2, PELO, SART1, MRPL10, TANGO6, NXT1, DIS3, NUP85, SON, SNAPC3, RPL37A,
EFL1, TMSB10, GARS1, CCT8, OSTC, NUP54, VIRMA, RFC5, PPP1R8, ANKRD11, SLU7, CTDP1, SIN3A, SF3A3, TUBGCP4, NOL6, NVL, USP8, RBBP8, AFG2A, MRPL16, PSMC2, CSTF1, TUBB8, DDX18,
EXOSC10, EEF1G, MRPL4, FMC1-LUC7L2, RFT1, MED26, POLR2F, POLR2G, KAT5, COX17, MRPS6, PKMYT1, AK6, TBCC, POLR1H, SEM1, SLC25A3, CYCS, CDK6, MAGOH, WDHD1, POLA2, NUDC, RBM14, HAUS3,
EMC1, IFITM3, RBM8A, AURKA, SNF8, NDUFAB1, CEP131, NDOR1, MNAT1, SRFBP1, CYC1, SARS2, NFYC, BANF1, MRPS11, KRABD5, TAF8, DNAJA3, GTF2H4, PRPF40A, GTF2E1, AQP7, EBNA1BP2, GMPPB, EP400,
GAR1, OTOP1, MEN1, GPX4, CENPA, DDX5, GEMIN7, ANAPC13, RBM28, EEF1B2, TELO2, PIK3C3, EIF5A, DCTN2, MCM6, RPSA, CDC6, GFM1, XPO5, NFYB, FBXO5, WWTR1, PNPT1, TBCD, PPP1R10,
RPTOR, CNOT9, PPAN, GEMIN4, SEPSECS, TFAM, PSMB7, RANGAP1, SETD1A, GLRX5, HSD17B12, RRP15, SLC7A6OS, WDR24, BRF1, MCM3AP, TEN1, RBBP4, TRAPPC8, IFITM2, RABIF, CTU2, ZCRB1, NKAPD1, PGAM1,
AASDHPPT, CRNKL1, SNIP1, RAD51D, NOTCH2NLA, GSTT2B, SFSWAP, DDOST, EMC7, MRPL38, MRPS14, TRAIP, SMG5, NAE1, RPS23, NELFA, NUBP1, TWNK, PHF12, PRELID3B, TSEN54, MRPL41, NOP14, PAF1, IPO11,
SNRPD3, MVD, GCN1, ZW10, KATNB1, RBM39, PRRC2A, PSMB1, H2AZ1, JAZF1, MYH9, CIAPIN1, MRPL34, INTS14, IPO9, ANAPC1, NUBP2, POLR2K, FXN, U2SURP, SACM1L, ESF1, TMX2, BCLAF1, TTI2,
INTS6, CDK2, SDHD, RIOK1, H2BC13, NRF1, GEMIN6, PNN, ATP5ME, LSG1, EPRS1, SKP2, PPP2CA, PSMD2, UQCRH, ABCF1, SPDL1, PTCD3, METTL14, KCMF1, UTP11, ECD, TICAM2, ZNHIT3, RNASEH2A,
HSF1, CPNE7, CEBPZ, NUP88, TSFM, EIF6, RRP7A, RPL34, RPN2, AP2M1, LRPPRC, GOSR2, KRTAP5-7, MRPL18, RPAP3, CPSF6, PYROXD1, ENO1, TMED2, PLRG1, LSM12, NHP2, CMPK1, MLST8, EIF2B4,
RAB10, MRPL27, POP7, GET1, AKIRIN2, ATP5F1C, DNAJC11, ADAT2, TIMM44, DHFR, CDC37, SGO1, BRCA2, CMTR1, IPO13, DNAAF10, TLN1, TARS2, SHOC2, DPH6, 729574, SRRM1, RPIA, TUBE1, FDXR,
MZT1, GTF3C6, GTF2E2, SNRPC, NR2C2AP, LSM8, STX18, ZC3H8, CCNH, MRPS9, MAU2, RPL7L1, ZFP69B, SURF6, TTI1, UFL1, VPS28, MAD2L1, UBA3, WDR33, POLR3F, DNAAF5, H2BC4, CUL1, AGAP6,
HGS, MDM2, RPS2, LTV1, HLA-C, ARGLU1, TACC3, NSA2, CNIH4, DCTN3, POP1, POLG2, PPARGC1B, TMEM258, CST3, ALG14, TUBGCP3, HARS2, CCDC59, BDP1, HNRNPL, NOL8, FOSL1, COPE, BAP1,
GTF2F2, MRPS24, TTK, MIS12, UTP23, SKA3, NCAPD2, EXOSC7, NUP107, ERCC4, DNAJC8, TMEM240, PPP1R11, MRPS21, UQCRC2, HNRNPU, CHTF8, TP53RK, THG1L, YY1, RPL28, IPO7, INO80, ANAPC15, AURKAIP1,
CCNK, POLR3E, PYM1, CCT6A, MST1, TNNT2, H3C13, DOLK, VMA12, RPAP2, PTMA, NAF1, TIMM29, AAMP, GBF1, CENPT, PREB, PSMD12, GTF2A1, EWSR1, MRPL53, RPF2, CENPP, RBMXL1, EIF4B,
RNF40, RIOK2, KRT10, SPDYE1, ESS2, PWP1, CSNK1A1, ATP5F1B, SLC7A5, DCLRE1B, RRP1, NOP53, SRPRA, MRPS25, PHAX, TAF7, POLR2H, MAX, NRAS, ISG20L2, GPI, CENPE, TERF1, DET1, MED28,
FAM25G, SRCAP, RCC1L, HAUS6, AHCY, EEF2KMT, LSM11, POTEG, TPR, QRSL1, MBTPS1, NPIPA1, MSRB1, NOC2L, UBIAD1, TEDC1, NOLC1, IARS2, THOC1, MYBBP1A, SKP1, ARGFX, CRIPTO, CCDC174, PRPF4,
RBAK-RBAKDN, PTGES3, MRPS12, PRORP, INS, TSLIG3B, EIF4G1, VARS2, GALP, ZNG1B, ALG1L1P, CAP1, EEFSEC, ELP2, FOXC2, ACTR8, NPEPPS, MRPS16, HMGCS1, ZBTB17, ATP5MF, PPIE, PPP4R2, CCT5, MRPL40,
RPS27, SEC63, NDE1, MIPEP, THOC5, TSEN34, PNKP, SPCS2, AARS2, TSPYL5, ZWINT, HAUS4, RBM42, MRPL15, TOMM20, STX5, CHCHD1, EIF3F, SCD, ARFRP1, RPF1, E4F1, ACTG1, CD2BP2, TIMCC,
RNF8, AHCTF1, NUDT4, RHOQ, GLMN, PTK2, UNC50, RTF1, SPRTN, SLC25A10, DHX36, H2AC12, METTL1, PFN1, RPS7, SLC2A1, EIF3L, NAA25, RAB18, LARS2, SUGT1, PPP1R15B, HJURP, WRAP73, XRCC5,
MED24, CCDC78, SRSF1, ZNF559, GOLGA8K, RTTN, STAT5A, ACSL3, TRMT5, CDC73, PRKRIP1, HECTD1, CEP152, WDR25, DICER1, RFC4, YBX1, PTAR1, TUBGCP6, SCAF1, HEMK2, RAD17, SRSF6, MCM3, NUP98,
MRPL20, POLR1G, ZNF217, UBAP1, NOL7, PPP1CB, PRDM10, MRPS27, TTC4, VMP1, UPF1, H3-3A, FARSA, REXO2, MFN2, CYS1, NDUFB6, MRPS5, MRPL35, PSMD8, PCNX3, STRIP1, SMARCA5, TAF1B, UQCRFS1,
MRE11, PPP2R3C, GFER, WDR70, POLRMT, SMC6, WDR83OS, GOLGA6A, PAICS, NCAPH, XRCC2, LENG8, SEC16A, PIK3R4, PFDN5, ZNG1E, ABHD11, GJA3, EMC4, COASY, SETDB1, MIOS, LRRC37A3, PSG8, NELFCD,
LINC03124, ZNF676, RPL36AL, KDM2A, MED29, SEC61G, UBC, PPRC1, NBPF11, SMC5, MCMBP, PDE4DIP, RTRAF, TRAPPC5, SRP68, SRP9, SMN2, CMIP, DDX59, ISCA2, CYP4F11, LIG3, TTF2, ATXN7L3, OLFML3,
H2AC20, GTF2H1, ALYREF, ELOA3BP, KLC2, ADAR, BOLA2, ADAT3, VPS13D, COG4, FOXA2, COPG1, BANP, ASF1B, METTL3, MRPS7, ZNF253, ANKRD49, RANBP3, TEX10, CAB39, ZNF574, SMARCE1, GPATCH1, FARS2,
INTS15, GLE1, NOL11, RPUSD4, CENPH, METAP2, CTDNEP1, H2AX, SDAD1, PITRM1, PRAMEF6, MRPL12, PC, SRRD, ZNF816-ZNF321P, INTS13, NAPG, LCE1C, ZNG1C, EIF2B5, KRTAP10-9, MRPS34, SPATA31A6, CCNB1, NUFIP1,
H2BC6, NDUFB4, DPH1, NDUFS5, RINT1, ARPC4, RAF1, DHX16, PTCD1, TIPIN, SUGP1, TP63, EPN3, CS, EIF4G2, DPH2, DDX20, TIMM9, KLF16, MEPCE, YAE1, ELOF1, CSH2, PAGR1, GABPB1,
MED7, POU5F1B, EXOC3, ZFC3H1, ACTR1B, RPL17-C18orf32, EXOSC9, NDUFS8, TEPSIN, MRPL28, DDX24, ABCB10, GTF2H2C, XYLT2, COP1, H2BC10, LARS1, WDR83, MED31, FAF2, NDUFA6, ATP6V1C1, NFIB, CLASRP, GTF3C5,
H2AC8, JMJD6, TAF2, SLX9, CFAP410, MTRNR2L1, SUDS3, AKR7A3, H2BC14, VRK1, CYP2A13, PGLS, ATP6V1H, GNL3, USP19, NDUFAF8, MRPL3, HSCB, SETD2, HOXD13, CWF19L1, ATP5F1A, PPIA, CNOT2, SEPHS2,
MRPL54, ZNF207, COX5A, GGT1, OR4N2, UBR5, ATP6V1D, ZNF506, SF3B6, TSC22D2, MAPK14, FNBP4, FNTA, EIF3M, COX7C, SREBF1, RAC3, SPDYE2, TEDC2, CDK11A, ABHD17A, TYW1B, MRPL55, GRB2, NUP153,
CCAR1, LRRC37B, RCL1, RPS21, YEATS2, SNAPC4, BNIP1, MAPK1, PPIL2, FKBP4, MTRNR2L8, CRLS1, INTS8, SOD2, DDX6, SLC25A26, SPICE1, CTNNBL1, CHMP1A, SLC25A25, MRPL32, COG1, MKRN1, CFAP20, TGS1,
PFAS, EED, URB2, MYO1H, SLC3A2, EIF1, ZNF317, NDUFA11, CEP135, DNAJA1, LSM5, CCDC137, MED20, TSSK6, MSTO1, SET, EFR3A, ANKRD52, SAMM50, LAMTOR4, TSEN2, SAMD4B, SUPT4H1, PDCD6, BCS1L,
RPP25L, BCL2L1, GMNN, ATP5PO, RAC1, MRPS18B, DCPS, THAP11, FTSJ3, ORC3, OGFR, EPC2, BTBD9, NEUROG3, KNL1, WDR4, TIMM22, ZNF407, YTHDC1, MSL1, XRCC1, TXNL4B, INTS7, DYNLL1, LTB4R2,
DDA1, NOPCHAP1, PA2G4, DNAJB6, ANKRD36, NBPF3, HEATR3, TMEM127, TPRKB, WDR48, BIRC6, INTS10, CFL1, RARS1, ARHGEF5, ICE2, HMGA1, LPA, TTC1, NPIPA5, POLG, BUB1, ESRRA, KIF14, IFT70A,
CYP27B1, RRP9, PSAT1, REV3L, UNC45A, SUMO2, DGCR6L, DHODH, SHFL, DPY30, COPS9, NAGLU, TRMT61A, CTPS1, UBE2H, PDE4A, NOM1, CTAGE9, DIMT1, GAK, H2AC4, GOLGA6L6, TAF1D, CEP192, DRG2,
KCNC4, SRP19, COQ5, NUPR2, PPIAL4D, POLR3C, COG2, POTEI, MAFK, LTBP3, ARL4D, TUBA1B, USP37, BRD2, KRT17, USP6, MED18, ZNF133, BCCIP, RNF168, NFRKB, TRA2B, TSG101, GGTLC1, ZNF468,
COQ2, RFFL, UBE2O, LCMT2, COMT, MRPS35, RPP38, METAP1, PDPK1, DDX19A, TRIP6, VPS54, PSME3, RPUSD2, GTF3C4, CASTOR3P, DNLZ, SLC4A7, WDR86, WDR54, AATF, USH1G, P3H4, FOXD4L6, CA5A,
ORC1, KCNJ4, MXRA7, PALB2, ATXN10, MED19, CXXC1, FAAP20, THOC6, TOPBP1, FOXL2, NPB, MANF, DNTTIP2, SLC7A1, SEPHS1, CNOT1, CHMP7, EXOC5, PALM2AKAP2, PPM1D, VPS37C, FAM219A, PRPF18, PGPEP1,
PKD1, CNN2, C19orf25, MRPL45, CCDC144A, ERAL1, EXOC1, DERL2, DDX1, PSMC4, AXIN1, KIF2C, RAD51C, DRG1, XRN1, UBA52, C1QBP, KPNA6, CLK2, ATIC, OR3A3, FBLIM1, FCHO1, PEF1, STIL,
ZMYND8, CNTNAP1, ZNHIT6, FBXO42, TLCD3B, SOX9, UBE2S, LST1, EPC1, RNASEH2B, SDC1, USP17L5, PARN, DNAJB1, CEP85, FAM120A2P, POT1, CLSPN, MRPL51, CRIPT, IGSF3, TCOF1, RAB11A, SLC39A10, UQCC2,
CBX1, MT2A, OST4, CENPX, KRTDAP, GATC, RNF4, C3orf38, UTP25, KLHL11, CGB5, MRPS30, ARHGEF1, CHCHD2
